Experiment: HIF1A KD HUMAN GSE44943 CREEDSID GENE 2235 UP
Species: Homo sapiens
Database: ChEA3 benchmark signatures
Content: genes that go up after a single transcription factor is knocked out, knocked down or overexpressed (GEO study)

Genes (264):
TMEM14A, SIRT4, MYEF2, COX4I1, STAG3L4, FZD1, AAGAB, CETN2, PDLIM3, SP110, PSD3, RAP1A, MEIS3, PWARSN, BHLHA9, MARCHF3, SNORA35, FGB, FAM184A, MPHOSPH6, BLMH, UGT2A3, NTN4, SERPING1, ABCA5,
TSPAN7, LURAP1L, SYNJ2BP, CALM2, FOSB, TMED6, RIOX2, SYF2, NMI, C1S, HMGCS1, FURIN, FYN, OR10V1, FBN1, CD63, TMEFF1, FAM3C, OCLM, LACTB2, AZGP1, ZNF703, ADH4, SLC25A33, EIF4E2,
HSPA7, ELOVL7, SNORD61, L3MBTL4, CBLL2, OSTC, ACSM2A, STK32B, PROZ, TAGLN, GABARAPL2, GOLGA6B, CASP1, TULP3, CYBRD1, ACYP2, MSRB3, SULT1C2, TRIAP1, NDUFA5, DMKN, TST, CES1P1, IL1R1, SULT2A1,
HDHD5-AS1, CCN2, KRTAP5-4, CYP3A43, HOMER2, ERP27, S100A3, SLC16A6, ACAT2, PPCS, NEO1, SMIM5, RRP15, HES1, ANKRD1, KIF27, F11, B2M, ENAH, DTX3L, ACSM5, AP1S3, SLCO4C1, KNG1, SLC22A3,
PARP9, CPEB2, TAF15, COX7C, RCAN1, THOC7, PECAM1, ARPC3, RAD51AP1, ATF3, SAT2, COL2A1, MT1F, ZBTB38, CCDC170, AICDA, CPEB4, CATSPER2P1, SCGN, PAIP2B, SMCO4, POPDC1, NR1H4, ACE2, PSMA3,
MGAT4B, OSGIN2, AGMO, SNORD109A, KLF15, CBX5, SRP14, PGC, CYP7A1, PLEKHF2, MTARC2, GNAI1, PWAR6, UBD, AASS, FAIM, SLC6A14, DPP4, SSBP1, SEM1, CCN1, ODAM, THBS1, RSL24D1, ATP2B4,
CLMN, CYP19A1, TTR, TACC1, HSD17B2, PSMB9, TTC1, CTSE, LCA5, CASP3, ACSS3, ANXA3, UBE2L6, FAM20A, LINC00851, PLP1, CHMP5, GBP3, DKK1, SYNE2, PPIC, CXCL2, TIPIN, COQ5, SNORD116-28,
SLC22A9, NR1D2, ELP4, PDGFC, FAM209A, HCP5, HS3ST6, EML6, FABP2, RAB15, AADAC, GXYLT2, RHOU, KCNMB4, EID1, ADAM21P1, STK33, SAA4, MR1, COBL, SUPT20HL2, IL1R2, FHIP1A, CDO1, PCK1,
CDH1, SNORD116-4, FUNDC1, FZD3, SNORD116-25, MRPL39, ACTA1, ANAPC11, ACSL1, EAPP, MT1G, COMMD8, IFIH1, SLC25A21, PRR23A, GSTA1, GCA, GBP2, FST, ATP5PO, KRR1, NDUFB3, IL18, SMIM20, CFB,
ZSCAN16, MCC, SATB2, ORM1, F13B, PIGH, BHMT, HECTD2, CES1, HSPB8, HERC6, RDH14, HP, DNAJC12, HPR, MICOS10, ETNPPL, SNORD14E, DIO1, MAGEL2, TAF12, ALDH8A1, DPYD, UGT2B4, PALMD,
CLGN, ANTXR2, SOCS2, MYL6, SERPINA3, AFP, SGK1, PSMA2, TGFA, LSM6, BEX1, FBXO44, TSPAN13, TNS4
